Cell-essential genes in DU4475
Homo sapiens, BioGRID ORCS

To identify gene hits at an FDR < 0.05, ORCS estimated FDRs for the CERES Avana dataset using customized gold-standard positive and negative sets of genes. The custom positive set included genes essential in at least 90% of cell lines in both the CERES Avana dataset (PMID:29083409) and the 10 lines included in Bertomeu et al. (PMID:29038160). The custom negative set included genes essential in zero cell lines from one of the two datasets and in <=10% of the other dataset.

Cells: DU4475 (Breast Cancer Cell Line)
Setup: Timecourse, 21 Days
Phenotype: cell proliferation
Library: Avana (CRISPRn, knockout, Cas9)
Format: Pool, negative selection
Genes scored: 17670
Analysis: CERES
Hit criterion: Score.2 (FDR) < 0.05
Study: Meyers RM (2017), PMID 29083409

Hits (1252):
POLR2L, TBC1D3C, CDC45, RPL12, RAN, RPL23, RACK1, TXNL4A, CHAF1B, RPL4, SS18L2, PSMD14, SNRNP200, SARS1, PSMA3, PSMD7, PCNA, POP5, WDR82, GINS2, MMS22L, RPL37, PSMB6, SNRPD1, EEF2,
MED30, NCAPG, PDCD2, YRDC, MYC, WDR43, KIF11, FARSB, NIP7, CDC123, HAUS1, PSMB3, UTP4, SRSF7, RNGTT, PSMA6, NCBP2, DUT, RPL7A, NUDT21, SF3A1, RPS29, RPS6, ORC6, INTS6,
RPP21, TBC1D3H, CDC16, RPL9, RPS15A, EIF3B, DDX49, H3C15, COPS6, SPC24, TOP2A, SMU1, AIRIM, BCL2L1, POLR1C, RPS13, RPL19, POLR2J, RPS19, LSM2, WEE1, RNPC3, CDK7, RPS3, QARS1,
RRM2, MDN1, CDC20, DDB1, RPS16, ATP6V0C, SF3A2, EIF3E, H2BC11, SF3B5, RUVBL1, POLE2, SNRPA1, URB1, FBL, CDK1, RPL27, NEDD1, ATP6V1B2, CENPW, SNRPB, ZMAT2, ZNHIT2, SNRPF, PSMA1,
RPS8, HNRNPK, CHMP6, DONSON, FAU, SRSF2, MTBP, AARS1, PPWD1, RPL14, ANKLE2, RPL32, VPS25, COPB1, PUF60, XRCC6, DPAGT1, EIF2S1, CFAP298, EIF3G, SRSF3, POLR2I, RUVBL2, PRPF19, PLK1,
ATP6V0B, CCT3, VCP, DAD1, ATP1A1, POLR3K, EIF3A, SYS1, CPSF4, RMP64, PRPF8, PDCD11, GPN2, RPL11, RPL18, XAB2, ZPR1, COPS5, PRPF38B, SNRPE, GEMIN5, CDC27, INTS5, WDR75, RPS20,
LUC7L3, CDAN1, EIF4A1, BUD31, TAF6, PMPCB, SUPT6H, XPO1, MRGBP, ETF1, CRCP, CTCF, TFRC, MASTL, ESPL1, AFG2B, RPL7, CCT4, PSMA7, NUP43, BUB3, KPNB1, DBR1, SF3B4, RPP40,
SUPT5H, BOP1, THAP1, POLR2C, PRKRA, NOP9, LRR1, POLR2D, RPLP2, NUP93, RABGGTA, PSMD6, RPL8, RPAP1, CDC23, POLR2E, RPL17, NOL10, DHX8, PSMA5, ADSL, PRPF31, DDX56, RPS9, SMN2,
SRFBP1, SATB2, CDT1, SMC2, CHEK1, PSMB5, RBM25, EIF4A3, PCBP2, MED8, CTNNB1, TAF8, KANSL3, USP7, TINF2, PRELID1, UTP15, RPL10A, INTS11, SON, MIS18A, SNRPD2, PSMB4, PFDN2, EXOSC4,
TRMT112, WDR18, POLR3A, LTO1, SMC4, RPLP0, RGPD6, YARS2, INTS3, MCM4, DDX24, PAFAH1B1, COPB2, OSGEP, ANAPC11, RPL6, SF3B1, CCNA2, IMP3, PRPF38A, RPS3A, DHX33, CRNKL1, PSMD3, 729574,
SOD1, SCAP, EXOSC8, RFC3, SAP18, POLD3, RPL31, RPS17, POLR3H, DNAJC17, NACA, PSMG4, SF3A3, TPX2, RPL3, PRPF6, SAP30BP, GINS1, SFPQ, MCM2, CDCA8, PAXBP1, EEF1B2, GPS1, SF3B3,
PLA2G10, PSMC3, BRF2, RPL24, CPSF1, POLR2A, HSPE1, NUS1, FMC1-LUC7L2, PCBP1, HEATR1, ATP6V1F, PHF5A, NCAPD3, DTL, RACGAP1, PSMC5, TMED7, RBM8A, RRM1, DHX37, U2AF2, RPA2, TERF2, TUBGCP6,
GTF2B, SNU13, EIF5, RAD21, RSL24D1, EIF6, WDR46, EIF3H, ELOB, GPN3, NDC80, GINS3, MAD2L2, RPS11, TAF5, ZMAT5, MTREX, DTYMK, VPS41, ZBTB11, TAF1C, BUB1B, RBM22, MAT2A, TARS1,
CCNH, SEC13, SNAPC1, NOB1, SBDS, RPL27A, NPAT, EIF3CL, ERH, MARS1, SNAPC2, HSPA9, THOC1, SRBD1, CDC7, KRR1, POLR2B, EP400, ALDOA, ANAPC2, PSMG3, SSRP1, COG3, CNOT3, RPS12,
PRPF40A, TCP1, DDX10, MED26, CIAO3, CDC5L, POLR1A, CDC40, POLR1F, FOXD4, WDR5, H2AC20, NIFK, NRDE2, DDX55, HDAC3, NOTCH2NLA, ALG2, MED11, RPS28, EFTUD2, MCM5, ACTL6A, NOL6, NUP133,
EIF3M, HAUS5, SYF2, RPL15, ARGLU1, SMARCB1, CUL1, RRS1, PAM16, PPARGC1B, NOP56, GTF3A, WBP11, NXF1, ST20-MTHFS, XPO5, CLNS1A, UFD1, INTS1, WARS1, SNRNP27, RPAIN, SLC7A6OS, BRAF, CHORDC1,
NUP85, RAD51D, RPA1, YY1, CNIH4, PMF1, TBCC, SF1, CIAPIN1, LONP1, HSPA5, CLTC, SDHD, RCC1, RPL13, NELFB, HIRA, SPOUT1, CACTIN, YKT6, ELL, ATP6V1G1, YPEL5, COPS8, RPS14,
GOLGA8K, GGTLC2, DDX41, CKAP5, EIF3D, PDRG1, COPG1, SAE1, RPLP1, PKMYT1, THOC3, TIMELESS, PSMA2, USP5, ATP2A2, ROMO1, RPL35, PSMA4, RPN2, MAK16, RPS27A, PABPN1, CDK9, PPP1R8, SSU72,
MCM7, KATNB1, CAPZB, DENR, PPP1R2, EXOSC6, PELP1, PPP6C, USP36, MED6, TSR1, SNRNP25, ESF1, NUP205, RPL18A, NOC3L, FBXO5, TCF7, ELOA3BP, OR4F4, CCDC86, RPL23A, SMG5, MRPL57, SIAH1,
EEF1A1, HINFP, SMC3, GTF2A1, NFS1, PAK1IP1, NXT1, CENATAC, ACTR2, SMG1, UBA3, AURKA, GMPS, RFC2, SRSF11, BIRC5, IMP4, OIP5, PTPN23, RRP12, POLR3B, CSNK2B, TFIP11, ANKRD20A2P, KIF23,
EIF3F, INS, TANGO6, CHERP, SART1, EXOSC10, PFDN6, UBTF, SBNO1, AQR, RAE1, TRRAP, NEDD8, ATP6V1A, RPS2, IK, GTF2A2, CHMP2A, POLE, DYNC1H1, TUBGCP5, AKIRIN2, BYSL, ASCL5, UBL5,
IFT70A, PSMD4, DCLRE1B, CEP192, INTS9, CPSF6, TXN, NCAPG2, PHF12, CHCHD1, HNRNPH1, RNMT, UTP23, TPR, TERF1, CTNNBL1, PSMD1, MVD, KRTAP5-7, SNAPC3, CCT2, PPIL1, CENPK, HNRNPC, HNRNPU,
SDE2, H2BC13, EEF2KMT, CASZ1, ACO2, SIAH2, SFSWAP, TONSL, SNRPD3, SLU7, NCAPH2, MCL1, SGF29, GUK1, SF3B2, TUT1, CMTR1, RIOK2, RNPS1, INTS12, ALG11, TRAPPC4, RPL37A, THOC7, ZNF830,
MIS18BP1, TRNT1, PPP1R15B, ILF3, NPIPA1, ILF2, FNTB, RNF168, NOC4L, AGAP6, ANAPC4, CTDP1, RBBP4, SUPV3L1, SAMD4B, YARS1, PDAP1, TAF7, GOLGA6L1, U2AF1, PRPF3, EWSR1, TRAPPC8, PSMC6, NOL9,
CSE1L, CDC6, TUBGCP4, PCF11, PRIM1, TUBGCP2, TRAIP, DHDDS, LRRC37A3, C19orf53, RBM19, SPC25, GRWD1, PPP1R11, NSF, GSPT1, RBM17, TUBG1, WBP1, HAUS6, NBPF3, VARS1, GPN1, RPL36, CFD,
CHMP5, PSMB1, LSM8, FAM86B1, PRAMEF6, PRC1, UBR5, NOP58, ELP1, ZNF559, SLC39A7, NUP107, PSMD12, FBXO42, RBM14, MCM3AP, ZNF574, KRI1, KIN, RRP7A, YJU2B, NOP16, TARDBP, SETD1A, RPS7,
JAZF1, WDR74, VPS13D, SURF6, CLP1, AQP7, UBR4, ZC3H18, NFYB, HSPD1, SNRNP70, FCF1, COX7C, COPE, NOP10, SEH1L, CEP43, PTPA, SNAPC5, GTF2E1, ICE1, GTPBP4, BMS1, PMPCA, SCD,
CSTF3, UTP20, PPP2CA, PSMB2, TIMM10, RBM39, GAPDH, KRTAP10-9, PGS1, PPP2R1A, ARIH1, TAF10, MED28, RNF4, FRG2, UBQLN4, VHL, MARS2, NOP14, ATL2, GTF3C1, DCTN6, RPS5, EBNA1BP2, IFITM3,
PSMC2, ELP5, NFYC, H2BC6, H2AZ1, RIOK1, NSMCE1, UBE2M, H2AC4, OR4F21, KIF18B, RPS24, RAD51, TBCB, CHD4, NUP88, PPP4C, AAMP, BRF1, BRCA2, TTC1, CWF19L2, DDX27, TSC22D2, DDX11,
RBBP6, COX17, TCERG1, NPLOC4, BARD1, GLE1, PSMD13, STT3B, TTC27, H2AC12, COPA, MED17, DARS1, OLFML3, MST1, PSMD11, NUDC, GCN1, NARS1, DNAJA1, SETD1B, UBA2, CIAO2B, NFKBIE, VPS33A,
TICAM2, POLR2G, RBM28, CDK2, RBBP5, NOP2, EIF3I, BRK1, PPA1, PWP2, FDPS, SEC61A1, JMJD6, MVK, GAR1, COPZ1, RPL26, PSMD2, PDCD6IP, KARS1, HARS1, EIF2B2, OSTC, LINC02875, RBX1,
NAA50, WDR77, HAUS4, ISY1, SMARCE1, MRPL21, IRS2, NUDT4, CENPA, LETM1, DYNC1I2, TOMM20, KRTAP4-2, COASY, YBX1, WDR1, MTRNR2L8, NLE1, UTP3, FAM135B, ZNF407, POLR2K, CHMP4B, TMEM97, BUD23,
GTF2H1, XRCC3, STK11, LINC03124, SRP14, BANF1, TMCO1, CSTF1, KIFC2, POLR1E, HYOU1, TEDC2, CENPN, MFAP1, KIF2C, PRMT1, NCBP1, UBE2D3, AK6, NOM1, IPO11, AHCY, ECT2, KRT8, ARL2,
WDR3, RUMY2, VPS18, HNRNPA0, CEP131, GRPEL1, GOLGA6A, SUGT1, EEF1G, SENP6, CARS1, BORA, MED19, CCDC59, NSMCE3, RPN1, KRABD5, RUNX1, MTOR, POTEG, YJU2, SNW1, CDC37, FEN1, CNOT1,
PTDSS1, NUP62, URI1, LSG1, SRSF10, CIAO1, SHQ1, DHPS, TBCA, RPS15, NVL, ATXN7L3, AFG2A, MRPL53, TPP2, EMC3, PPM1E, POLR1H, UXS1, CCT5, HNRNPR, SMG7, WDR48, MED9, SLC1A5,
TAMM41, KIF18A, ESS2, STRAP, WDR12, ZNG1E, SASS6, DCTN3, VMA22, GOLGA6B, GPRIN2, ZNF492, EPC2, RPL17-C18orf32, MRPS21, POLQ, ARGFX, RPSA, NDUFB6, RPP14, DCTN5, BRD4, EXOSC3, HAMP, PSMF1,
CYP2A13, USP17L5, RRP15, HYPK, BAP1, KEAP1, UBE2K, RPL41, KANSL2, ANKRD36, SRSF5, SERBP1, CPSF3, PC, DPF2, CNOT9, PLK4, ALG1L1P, XRN2, CENPT, POLR2H, TSPYL5, DMAP1, SDHC, EIF2B3,
DYNLRB1, POLR3D, PELO, ZNF207, RPP30, SLC38A2, ZNG1C, NDC1, ANKRD52, STIL, VIRMA, ECD, SNRNP40, H3C13, WDR24, GBF1, MSTO1, PRKAR2A, MRPL16, ANKS6, RABIF, BRD2, RPA3, RSL1D1, E2F6,
TSG101, PSMG1, GTF2H4, PPA2, DNAJC9, ATP5F1D, NPEPPS, TARS2, THOC5, PPAT, MED1, EIF2B4, LOC7795, SMNDC1, TOMM22, EXOSC7, HNRNPM, ZNF816-ZNF321P, KTI12, C8orf33, CACNB3, NFYA, KLC2, RPL38, PHB2,
SPCS2, RPS18, RPS25, INTS7, PHAX, TAF5L, RBAK-RBAKDN, UBE2Q1, RPL5, DHX15, TOPBP1, ACIN1, PAF1, MNAT1, LSM3, SART3, TADA2B, OR2T2, SRP72, PGD, TUBB8, MCM6, MED22, FIP1L1, GARS1,
TEX10, CHKA, RPAP2, UPF1, OR5K2, DDX51, PHB1, SRP19, PRELID3B, LRRC37B, CHAF1A, MT2A, INTS4, CIAO2A, OTOP1, ASF1B, KDM2A, IARS1, DDN, MRPL10, LAMTOR4, RPE, MRPL38, RCC1L, OR2T29,
RBM34, OR11H1, FNBP4, EIF4E, AURKB, TIPRL, MCMBP, UPF2, BCAR1, METTL17, TBC1D3F, PSPC1, CDC42, ASB4, ZBTB35, TMSB10, RPL30, MLST8, PPP1R10, KCMF1, NPB, BUD13, STAT5A, TCOF1, MIDN,
NUP160, EIF1AD, TNNT2, MRPL27, NUP153, PDCD6, PDE12, B4GALT3, DDX23, FNTA, NELFA, RAC3, CRIPTO, USPL1, VPS28, DDX42, LYRM4, DUSP5, U2SURP, USP8, SKP2, PAGR1, HGS, ZFP69B, TRA2B,
SNRPC, SETDB1, NAMPT, ZNF695, PRKRIP1, OR7A10, CWC22, TTF2, RFT1, NAA15, DIS3, ZNF317, USP19, STX5, OR2A4, BCLAF1, NCAPD2, SPCS3, ALG14, SRP54, GTF2F2, FPGT-TNNI3K, MKRN1, TOMM40, GNL2,
CTBP2, LSM7, TRAPPC1, TRIAP1, RPRD1B, NUP155, TBC1D3B, RABGGTB, SMG6, EIF4B, EPC1, DENND2A, TICRR, C1orf74, OR2T5, PPAN, CBX1, PPP1R7, SDHAF1, LTV1, ANAPC15, ATF4, DTHD1, LPGAT1, EIF2B5,
ANP32E, SLC25A11, DHX36, BRCA1, DNAAF10, EXOSC2, UQCRH, ARMC7, MRPL33, SUPT4H1, LCE1C, PPIL4, TIMCC, CDCA5, NUTF2, MRPL55, ACTR1A, MBTPS1, UBE2N, IMPDH2, KLHL11, ZNF658, GINS4, TUBB, CYP4F11,
TAF6L, HAPLN2, HJURP, MCM3, SNRPG, TWF1, CHCHD2, ZNF676, EXOSC1, MYBBP1A, E2F3, SDHB, INCENP, C16orf86, RPS23, ABHD11, MPC2, GJA3, CCAR1, NFKB2, NUP214, CYC1, TSEN54, IFITM2, FBXW7,
ZNF382, MAPK1, HSF1, ISCU, GSTT2B, POLD1, PES1, DDX47, EML2-AS1, PROX1, BRIX1, MRTO4, ITGA4, ABCF1, HYDIN, SEM1, NBPF11, RPF1, CLK2, EXOC8, ZNG1B, TADA3, WDR55, POLR3E, ZNF687,
NMD3, PGBD2, H2BC4, HOXC10, RBM48, NOS1AP, OR6F1, PRPF4, KAT8, GET3, KMT2D, CCND1, PLGLB2, UBE2I, NDOR1, CFDP1, NUP98, MPZL1, PPIA, GMPPB, RBM42, SRPRB, C1QTNF4, TIMM13, CDC73,
MRPL4, RPE65, OGDH, SKIC8, IPO7, POLR2F, NFATC2IP, OR2T3, SEC16A, H2AC6, DNM1L, PRMT5, COX5A, RCL1, GEMIN4, SYMPK, PNN, FAM219A, ARF4, TBX3, GOSR2, MSRB1, HMGCR, SPATA31A6, CERS2,
ANKRD11, FAM229A
